Organism: Homo sapiens
Source: Enrichr library LINCS L1000 Chem Pert Consensus Sigs
Set type: genes differentially expressed after treatment with a drug or compound
Resource: https://maayanlab.cloud/sigcom-lincs/#/Download

Up-regulated or higher (244):
RIPK4, IER5, CYTL1, SLC25A24, RFTN1, ITGB2, RPL36, CASP2, LIF, TIMM8B, SORL1, RHOD, BMP2, SMARCA1, IL6R, RPS27L, EGR2, TOB1, RPS6KA1, GSDME, LBH, ARPC4, JPT1, TM4SF1, SLC43A3,
TNFRSF1A, LYPD1, RBP1, TNFRSF12A, TTR, CADM1, TFAP2C, ALDH3A2, KRT14, PIM1, CNN2, PLIN1, LPL, ILK, LMCD1, NR2F6, AK5, SST, LGALS8, BTG2, DUSP2, GAL, VPS72, CLTB, KRT13,
GLS, CITED2, UQCR11, TNNC1, SNX11, GSTP1, SPATA20, ANXA9, THYN1, PTGIS, SPIN1, GPX3, ATP6V1D, MXRA5, HSPA1A, HOXC6, ANXA3, RBPMS, ACTB, BID, STK10, SLC75A1, MEIS2, ZMAT3, ELF4,
THBS2, AP1S1, RBM26, PLAGL2, TXNDC9, KRT19, ANXA4, NUTF2, HPGD, NELL2, STON1, EFEMP2, TRAPPC4, CLEC11A, FOSL1, ID1, CHMP4A, CHEK1, BST2, TENT5A, FLRT3, RESF1, OXTR, CRYAB, HSPH1,
SHROOM2, PTN, TUBA4A, ESR1, DUSP7, SELPLG, DEFB1, EIF5A, PEG3, LAPTM4B, G0S2, POLR2L, PRPF4, DCN, SEZ6L2, HACD1, MRPS16, NLRP2, CES1, PDLIM2, CTSG, NSG1, SEMA4C, TRMT112, MRC2,
KLK10, SDC4, ZBED2, DEGS1, TP53I3, GSTT1, PLIN3, BCL3, LY6D, DRAM1, SLPI, ADA, MFAP1, DNAJB1, CHI3L1, ADO, PPL, ARMCX2, HSPB8, HOPX, PMM2, UBA1, CALM3, FBXL12, STX1A,
ZNF281, KRT23, BIK, EPHA3, AR, OLFML3, EAPP, TRIAP1, LUM, STIP1, ZNF117, MYD88, NFATC3, PHLDA3, INAVA, PIP5K1A, ESRP2, SESN1, CD52, CD151, PTPRE, HOXB2, NUP210, TBC1D8, LPIN2,
CD9, SCNN1A, SRPX, HDAC9, AMOTL2, SC5D, KLK11, PDZD2, IGFBP2, TACSTD2, CEP57, EI24, GNA15, COL4A5, EEF1A2, TIGAR, FNBP1, SMAD3, NXN, PWWP3A, PIK3CD, CBX6, ASPN, IGFBP6, KRT17,
ADIPOQ, KDM6A, RRS1, FABP4, EIF2S3, TNS3, PLK3, L1CAM, SIRPA, GPX4, THBS4, KRT7, AZU1, LAMB3, CES2, MOXD1, RBP4, GPX7, ALOX15B, ISG15, ZNF195, GSPT2, ZNF468, CRK, SPINK2,
BANF1, PUDP, GPX1, CSK, NLGN4X, PLCXD1, GNAS, DDB2, PEG10, PLAAT3, FAM110B, PRKX, KMT5B, TPM2, PLAC8, ALDH1A3, NBEA, TAF10, NOP56

Down-regulated or lower (243):
PLSCR4, SLC33A1, RGS1, ELOVL5, CALML4, ZEB1, MYRIP, GZMA, VEGFA, DST, GALNT1, PCSK1, ITGB3BP, PLSCR1, CXCL9, ACAT2, FGL2, AGTR1, ALDH1A1, TMEM176B, GLO1, FCER1G, MELK, ASNS, RARRES1,
HK2, CXCL11, LGR5, NOX1, PIGR, TSPAN8, RPA3, GCLC, ITGA6, HLA-DMB, ACKR3, DDIT4, SLC25A13, TBX2, COL21A1, UAP1, SOD2, CDK14, ARHGEF2, MGAM, SERPINA1, JAK2, NOTCH3, AKR1C3, KRT20,
NDRG2, CLCN3, TRIB2, SAT1, GLUL, GK3, GNAQ, PCK2, SLC17A3, REG1A, KLHDC10, SPARCL1, PBK, PI4KA, NEBL, HBB, NUP62CL, SERINC5, DUSP1, SDF2L1, LEF1, A2M, FKBP11, COL15A1, PCDH9,
S100P, CKS1B, FCGBP, CHCHD3, RND3, TLR4, LXN, KIF5B, AGR2, SRGN, TFPI, RNASE6, FABP6, GK, OLFM4, TCN1, ALDH1A2, RGS5, VCAM1, CDC45, TPPP3, STC1, LAMA4, DNAJB9, CDH19,
SLC4A4, SQSTM1, NAMPT, DRC9, HEPH, PTP4A1, STEAP1, XBP1, SERPINI1, CDKN3, CD55, CREB3L2, ENPP2, PLAT, APOLD1, RPS4Y1, CLGN, SERPINA5, HMGB2, MUC2, RHOBTB3, ANP32E, SCD, MTHFD2, CNN3,
NPL, MAN1A1, PTPRD, JARID2, CLEC4A, TMEM176A, MTUS1, PON2, RNASE1, SPINK4, OLFML2B, CD14, SERP1, PTTG1, PLOD2, CAV2, REG1B, C1QA, MAP3K5, PRAME, EPHX2, CENPU, LYZ, RAPGEF5, PARM1,
COXFA4L2, SEC63, CANX, SELENBP1, MCTP1, HSPA2, GBP1, RUBCNL, REG3A, HLA-DOB, HERPUD1, RHOB, CAST, UFD1, CCNB1, TBC1D9, MAP7, CDK19, SLC39A8, GPM6B, CHN2, HSD11B2, SLC16A1, PLA2G2A, MS4A6A,
ADAMDEC1, TRAF5, PID1, FABP1, CD69, PRUNE2, PIP5K1B, NR2F2, DEFA5, EML4, HLA-DPA1, CYP39A1, DLD, C1QB, GPX2, CAPN2, TBC1D31, PGAM1, HMOX1, KLF9, EPHB2, P2RY14, CYP4F3, HSPA13, CLCA1,
CASP1, MOCOS, SLC39A6, TFF1, TDO2, SEC14L1, SKAP2, SPATS2L, DMBT1, SLC6A8, PWP1, SNX10, ETNPPL, PYCR1, FUT3, NUPR1, GALNT12, IGFBP5, RNH1, PRC1, TSPYL5, PHGDH, CXCL5, NANS, MMP12,
CLIC4, POSTN, MAMLD1, PDK4, TIMM9, TGFBI, ME2, PSAT1, SLC7A11, ENPEP, MNDA, DEFA6, NEK2, DYNC1I1, ACSM3, GBE1, PRKD3, GSDMB

Set: Emodic-Acid
